Organism: Homo sapiens
Source: Enrichr library Gene Perturbations from GEO
Set type: genes differentially expressed after knockdown, knockout, mutation or overexpression of the named gene
Resource: http://www.ncbi.nlm.nih.gov/geo/

Up-regulated or higher (280):
CHKB-DT NPIPB3 ZNF37BP PGAP4 C12orf75 HIGD1B LOC100272216 NT5C OSTM1-AS1 DNAAF4 LOC100510692 PRR34-AS1 EPHA7 TAPT1-AS1 PLD5 ZC3H12D H4C7 ZXDA NRTN SLX4IP TTTY2 VPREB1 WTIP GALM DYNLRB2
NAP1L5 FSIP2 GUSBP15 ZNF763 CYP2R1 ZNF415 LOC100507371 TRIOBP KIF27 SVOPL EIF3C GOLGA8B PCED1A NCF2 ARL17B RLN2 ITLN1 ABCA5 HCFC2 LOC100507153 LINC01424 TRA2A THNSL1 TMEM160 LINC00992
GPNMB GTF2H4 LYRM9 LOC101927123 C5 ASB9 KRT3 PRRT3 IFI44L LIN54 OLR1 GPATCH11 LOC100134445 ZMYM1 ZNF132 PRORSD1P ZDHHC8BP PALM3 RNF166 MCMDC2 DCP1B LOC100310756 EID2B TNFRSF14 LGR5
AASS PSMB7 PCDHB2 CDCA7 LOC100507564 CCDC15 CCN2 NECTIN3 DAPL1 ZNRD2 LRRC37A4P NBPF1 LOC100132356 LOC100505729 MSS51 UTF1 ASAP1-IT2 MT-CO1 DPEP2 PALS2 LOC150051 ANKRD29 LOC100288675 ZBED2 ZFP3
MUC16 OVOS2P CNN3 TUBA1A CYP24A1 COX20 GOLGA6L5P FKBP1B LOC100506245 LOC400099 LOC100287024 HNRNPU LINC03122 GABRE DDX11 LOC101927081 DLEU2 CEP83 STK31 LOC728705 ACAD11 ENO1-AS1 LOC101927204 LOC100506251 GABBR2
TMEM139 MIR646HG SLC7A11 C1RL ASIC4 SIGMAR1 LOC100509683 ADAT1 LRP1B NUDT1 ZNF536 AFG3L1P ZNF501 RRAGD CENPI GPX3 ZNF404 TSGA10 LOC100132884 ATF7IP2 LOC100506828 HCLS1 LOC728061 MAB21L3 VSIG2
LOC645321 MPPED2 RADX EPHX4 BBS5 AKAP10 DPY19L2P2 LOC100049716 FOXL2 PTPRK ID2B GPR137C STAM-DT ITPR1-DT ZNF347 LOC100286909 PLEKHS1 KIF23 LRRN1 RBM14-RBM4 PCDHB8 MIR4453HG SKA1 LOC100506831 LOC100289641
CYP1B1-AS1 ZNF321P MACF1 MIR205HG CLTRN MEIS3P1 FSTL5 LOC100272217 IZUMO1 LOC100505978 HPS5 MMP23B LOC100131541 ZNF423 DUBR CCDC142 COPG2IT1 FAM221A STPG4 LOC153682 ZNF818P LINC01243 KIF26A WASIR1 TMEM231
PROK2 C5AR1 RYR1 SDR42E1 LOC101929224 TMEM52B MYOM2 MOS LOC284513 SMIM17 CCZ1B LIMS3-LOC440895 ARHGEF6 LOC114224 GSAP DMRTA1 SMC1B ANXA3 PCK1 ZFP41 HNRNPA1L2 FLJ38717 DNAI7 TDRKH MED18
LOC100128868 POU6F2-AS2 NR2F2-AS1 NDRG4 ABCA17P LOC101927876 LINC01234 LINC01106 LOC646903 CBX3P2 LOC727820 FLJ38668 AGAP11 LOC100129104 STEAP1 TAAR8 LOC644656 CENPF LOC100507265 LINC01465 SCAF4 ZNF83 LMO7DN CAHM SMIM31
NKX2-8 CLHC1 LMOD2 SLC24A5 PLGLB1 LOC100506076 LOC286272 POLI TBC1D32 CCT6B CTSF RBBP5 NPY1R ZNF331 LOC652993 SMKR1 ARHGAP11A NIBAN1 MDK LOC100287387 LOC100506847 CATSPER2P1 TMEM267 GUSBP5 PHACTR3
LOC100652770 DKFZP547J0410 IL7 F10 ICAM5

Down-regulated or lower (320):
ACOD1, ACTA1, AGR3, AHR, AIM2, AMBN, AMER1, ANKRD19P, ANKRD22, ANP32D, APOBEC4, ART4, ART5, ASB12, ASB15, ASS1, BAMBI, BCAR3, BHMT, BPIFA4P, BRINP2, BTF3P11, BTNL8, C10orf95, C19orf81,
C1orf105, C21ORF116, C4orf17, CA9, CARD18, CARMIL3, CATSPERZ, CBY2, CCDC88B, CCDC9B, CCDST, CCL25, CCL27, CDKL2, CFAP20DC, CKMT1A, CLASP1, CLCA4, CLCNKA, CLEC14A, COLEC12, COX6A1P2, CPNE9, CR1L, CSNK1A1P1,
CST2, CT47A7, CTSC, CXCL11, CXXC4, CYMP, CYP2A7, CYP2W1, CYTIP, DCST2, DDAH1, DDX6, DEPDC1-AS1, DHRS7C, DHRS9, DIO2-AS1, DKFZP434E1119, DMBT1, DPEP3, DPP10-AS1, EFEMP1, ENPP7, EPB42, EPHA5-AS1, EVI2B,
F7, F9, FABP4, FAM131B, FAM186B, FAM224B, FAM238C, FAM9C, FBXW10, FCGBP, FEV, FGF16, FLJ12825, FLJ32790, FLT3, FRK, FRMPD1, FZD6, GABRA3, GABRP, GAFA3, GAGE1, GAGE12I, GAGE3, GAGE8,
GBF1, GJA8, GJD4, GNG4, GOLGA6L6, GPHA2, GPR158, GSC2, GYPC, GZMH, H1-8, H2BC13, HCK, HES7, HMGN2P46, HSD3B2, HTR1A, HTR1B, HYAL4, IGFALS, IGFBP2, IGFBP6, IL20, INHBA, IRF7,
IRF8, JAKMIP3, JSRP1, KAAG1, KCNH1, KCNIP2-AS1, KCNK17, KCNS1, KHDRBS2, KIR2DL2, KIR2DS2, KIR2DS4, KL, KLHL11, KRABD1-AS1, KRT12, KRT20, KRTAP4-12, KRTAP4-5, KRTAP9-9, LAPTM5, LCN1, LINC00113, LINC00221, LINC00520,
LINC00654, LINC00668, LINC01242, LINC01350, LINC01514, LINC01618, LOC100129309, LOC100130268, LOC100131053, LOC100131662, LOC100132005, LOC100133089, LOC100286999, LOC100287081, LOC100287951, LOC100288685, LOC100290278, LOC100505478, LOC100505716, LOC100505903, LOC100505983, LOC100506553, LOC100507164, LOC100507630, LOC100510009,
LOC101927769, LOC101928035, LOC101928333, LOC101928961, LOC101929154, LOC101929657, LOC145694, LOC221814, LOC254896, LOC284632, LOC285422, LOC285857, LOC286009, LOC375196, LOC388820, LOC441167, LOC57399, LOC642313, LOC645188, LOC646484, LOC648987, LOC653513, LOC728073, LOC729839, LOXL1,
LRIG3, LRRC25, LRRC37BP1, LY6D, MMP1, MMP10, MMP12, MMP26, MT-CO3, MXRA5, MYH3, MYL1, MYRFL, NACA2, NEURL3, NFE2L3, NKX6-1, NPBWR2, NR2E1, NRG4, NRIP2, NSG2, NUDT19, NXPH1, OPTC,
OR1C1, OXTR, PADI3, PAGE4, PAMR1, PANX3, PCSK9, PHEX-AS1, PIP5KL1, PIPOX, PLAU, PLCH1-AS1, POGLUT3, POLR2M, POM121, POU4F3, PP13439, PRB1, PRB3, PRELID3B, PRH2, PRPS1L1, PTCSC1, RAB3IL1, RAPGEF4,
REG1CP, RET, ROBO1, RPGR, RPS4XP6, RSPO3, S100A12, S100A7, S100A8, SACK1C-AS1, SCN5A, SDHAF3, SDR16C5, SELENOF, SEMA4G, SEPTIN1, SERPINB2, SGCA, SGPP1, SH2D4B, SHISA2, SIGLEC5, SLC12A5, SLC1A6, SLC22A2,
SLC23A1, SLC26A10P, SLURP1, SMCP, SMCR5, SNORA71B, SORD, SPATA31D1, SSC5D, STARD4, STYXL2, SULT2B1, SUSD5, SYNC, SYNE3, TAC4, TACR2, TAF13, TAFA2, TFDP3, TM4SF1, TM4SF4, TMEM179, TMEM92-AS1, TMIGD2,
TNFRSF1B, TNP1, TP53INP2, TREML1, TRPV4, TTLL6, TUBAL3, UCN2, USP30-AS1, USP9X, VASN, VAT1L, VMA21, VWA3A, WNT10B, XKRX, ZNF22-AS1, ZNF385C, ZNF750, ZNF792

Gene set: FGFR3 knockdown human GSE41035 sample 1879
Study: GSE41035
